HIPK2_knockdown_106_GSE27869
Homo sapiens, Harmonizome dataset GEO Signatures of Differentially Expressed Genes for Kinase Perturbations

Study: GSE27869
Link: http://www.ncbi.nlm.nih.gov/geo/query/acc.cgi?acc=GSE27869
Set type: kinase perturbation
Association: gene-kinase associations by differential expression of gene following perturbation of kinase
Measurement: gene expression by microarray

Increased expression (300):
MMADHC SMUG1 MEAK7 CCT7 NDUFA12 TSKS MPZL1 H2BC11 RPS27 FAHD1 NDUFA1 ITPA SLC23A2 FYRD1 ENOX2 IL6 EIF3D COQ10A RAB4B FDX1 DTWD1 NTN3 RBM12 EMC4 NEK6
TMEM51 INPP1 SCAND2P SSU72 MTCH1 SELENOS MRPL40 MKRN1 CDC42 H2AC25 DDX1 SRD5A3 ENTR1 DCAF13 DFFB AAGAB NDUFS8 ABLIM3 TNFAIP1 SIN3A MTFR1L CLN5 ERMARD PPP2R2D EEF1B2
TONSL AQP10 PPM1A PGS1 HYI RNF166 ARIH2 PON2 HDLBP PIGB PPP2R5C GNA12 HSPA8 UBAP2L ERCC4 NSA2 IFT43 CAMLG SNRPD2 PHYHIPL NUB1 SYNCRIP ZC3H10 HSF4 FGD5-AS1
VANGL1 LSM1 ATCAY ZXDB TMEM177 PSMB1 POP5 BSCL2 ANAPC5 TSPAN3 PGBD1 HMOX2 IFNAR1 SUGT1 DDX50 EFNA3 DCTN6 ATP5MC3 NR2C2 METTL13 NAA60 SRXN1 TM2D2 PLRG1 TMEM68
DYNLRB1 FBXO5 TXN2 ACP2 TMEM242 PPP1R17 DNAJB12 WWP2 DDX31 ETNK1 DRAM1 GOPC TMEM53 TMEM216 WDR18 SF3B1 RANBP10 C8orf76 ATP5MG PPP6R3 PUS3 ZNF587 NACC1 PDCD2L SURF2
ZC3H15 AXIN2 DNAH1 HSPA14 PRCC SPTAN1 ACAP2 ZFAND1 PRPF3 DBI CHML LSG1 NUDT18 ATP8B2 BBS4 HEBP1 INTS4 TMEM185B STX2 TMEM186 PPTC7 MEAF6 CSNK1E PEF1 MPND
PDHA1 RTF2 CHST14 RAB31 RBMXL1 HSD17B11 FAM13B MAP3K7 HGF METTL4 CABS1 TMEM143 ZNRF1 STAT5A SLC5A4 MEMO1 DDT BRD10 WDR74 ASXL1 PSMD3 PCDHGC5 E2F6 EMC6 H2BC4
ELK4 TTC31 CTPS1 IDH3A NAT10 LSMEM1 ZNF668 NBR1 ACTR5 TYW2 FGF2 NFS1 RPS12 FOSL2 CLN8 VAMP4 YIPF1 RLIM RPP21 RARS1 OSBPL2 NEDD9 RAB14 EIF4G3 ITPR3
MAP7D3 PRSS33 FZR1 CD59 GIMAP4 C1QBP ADAMTS2 MYO19 PTPN2 SOX8 ZNF397 SAR1B B3GALT6 C3orf36 TRMO C18orf32 NDUFV2 TRAPPC3 ACTR8 GSTK1 VCP JAM3 RPL18A CCDC88A PAICS
GCFC2 IFT172 UBE2K UBE2H YAP1 NUP160 B9D1 BMX TSNAX CLPX H3C10 TRMT112 PRPS1 SNX9 AMOT DUS3L LOC286272 DNAJC7 PLPP5 BTRC GMEB2 ZFYVE9 ALG5 PLA2G12A FRAT1
SAP30BP C7orf25 NKIRAS2 ZSCAN5A PTPN13 OTUD4 TGOLN2 CYTH1 PRR14 ARMC7 KHDRBS3 SLC22A12 SPIN1 BMP2K TMEM237 CCDC121 AGK MFSD8 PSMD4 TMSB10 EIF2B1 RHOA POLDIP2 PIK3IP1 RPL38
JADE1 EBPL DMAC1 MAPK9 KCNA2 ORC4 VTN THEM4 PRR13 DAPK1 DHX37 MRPS14 RPS13 NR4A2 ZSWIM6 REXO2 ACHE VAC14 LCMT2 RHOQ SGCA GOSR2 INSIG2 TTYH2 ZNF581

Decreased expression (300):
EMC8 BRD1 PSMA2 DHX36 MED4 GPANK1 SNU13 PCNP SLC25A13 NKIRAS1 SLC25A20 DENR SRSF9 SNRPD3 INHBE SEC62 UBE2J1 ZNF585A PDSS2 TPM1 FN1 OTUD5 MSANTD3 LEMD3 EID1
PICK1 GIGYF1 PSEN1 GOLM1 HIPK2 S100A7 MRPL3 GLUL IRS4 ADO MIS12 S100A6 UEVLD METTL18 ACBD5 CNP TDG OXSR1 AIMP2 FECH HTRA1 GPR55 LPCAT1 STAM RAB5IF
UBE2L3 RGS19 ZNF35 SLC25A42 IGBP1 LRRC8D NMT2 MOSPD1 MBIP FSTL1 SCRN3 SMAP1 RWDD3 NADK2 KNSTRN ELOVL5 TFAM ASB3 LOC158402 RSU1 CHAC1 MAPK1IP1L SETD7 USP28 RGS3
TTLL12 HP1BP3 CDCA4 TNFRSF4 KCTD10 TCEAL8 ELOA NCOA4 VPS37C PRMT6 MOCS2 ZNF268 WDR37 METAP1D RBPJ EXT1 ZNF124 FSAF1 DCAF8 ANKRD12 MSL1 ERCC8 DCAF7 DLG4 PHC3
SVIL MED7 MTRES1 SLC4A2 P2RY4 DENND3 EDF1 ZNF24 PCGF5 CRYZ NUMB SLC25A12 PRKCD HNRNPR UBE2M CBFB SHOC2 SLC35A1 GAL SYPL1 GET1 MON1A BRWD1 LYSMD3 TUBGCP4
FBXO21 MLF2 KMT5A MAPKAPK3 BCL6 C1orf115 GK SLC25A21 SPEF2 GPN3 CDKL3 RAB3GAP2 SLC49A4 CHUK OLFM1 GPR176 FUT4 PAX9 CCT6A SNX2 PECR DCLRE1A FAM120B FJX1 USP10
PAF1 TMED3 PRG2 COMMD1 ABCB7 KANSL1L GPT2 HIBCH GPR107 KIN RNF34 ZNF740 FUNDC2 RSRC1 MBD4 POGK TTLL7 BFAR ARHGAP18 WWP1 BRD2 RPS3 CDC50A INTS6 CCNE1
RO60 MTX2 EPB41 PCSK1 ACTR3 HSPB8 PPP1CA RAB2A ASF1A SLIRP AIFM3 PABIR2 ALG13 SKA2 WDR77 MED29 RBBP4 ARMC8 COPS7A SLC8B1 UFSP2 NENF GPR83 KRT31 TLNRD1
CYTH3 CENPH MIR124-1HG HYLS1 PRRG1 MTDH LMBRD1 MARCHF6 KDM4C FHIP1B FOXC2 ARCN1 OR5V1 ATG12 NDFIP1 ATP6V0B DHTKD1 ZNF358 MARCHF3 UBE2W CORIN SNX17 KPNA2 LRP11 TMA7
DCK GALK2 KCNQ4 NSUN7 TNFSF4 MYZAP TRAPPC13 FMR1 GABPB1 SLFN11 QARS YTHDF3 AKAP8 FGF8 AVEN ARID2 COP1 FBXO2 ERMP1 ZNF304 DYSF SYNDIG1L MLLT6 SCAF8 BPGM
ANKRD54 UROS TSC1 DPY19L2P2 ESS2 PPA2 LPCAT4 TERF2IP UBFD1 SERPINH1 BBIP1 FAM217B AKR1B1 CEMIP2 ZNF12 OPA1 SPAG7 BIN1 ACSS1 FKBP4 CREG1 SCHIP1 POLG ZBTB47 KRABD4
PDCD6IP CBR4 SMARCAD1 NAXD PSMD7 BNIP1 NKAPD1 ULK2 OTUD6B-AS1 TSGA13 CLCN1 DENND4B MUC2 GATA3 CTBP1 TACR1 PORCN TRIM13 PPP3CB KIAA1191 ABCF2 PROSER1 FIG4 GRAMD2B PRDM5
